C2ORF16
Homo sapiens, Enrichr library LINCS L1000 CRISPR KO Consensus Sigs

Set type: genes differentially expressed after knockdown, knockout, mutation or overexpression of the named gene
Resource: https://maayanlab.cloud/sigcom-lincs/#/Download

Up-regulated or higher (243):
EGR1, DUSP5, LY6D, PPIF, IRS2, ECM1, ARPP19, GNLY, ENTPD1, FOXO1, PCSK5, PLK2, GULP1, MKNK2, OASL, KRT1, ASPA, AMOTL2, MID1IP1, TTN, GAS7, CA2, EGR3, AGT, PRDX2,
STC2, SECISBP2L, RABGGTB, DAAM2, TPST2, RUNX3, QDPR, CYB5A, SLC75A1, HOPX, CDSN, S100A10, ADO, LMO4, CXCL8, HPGD, GSTP1, MXI1, ABHD4, DEFB4A, CALML5, SERPINB2, F3, IFIT1, LTF,
TACSTD2, CSRP2, IL2RB, TNNC1, SLC2A10, STK10, OAS1, GPC4, RET, TRIP6, POLD4, MICAL2, RRAGD, ATP6V0C, UBB, IER5, CLDN7, MB, TARP, CRYAB, TPP1, CAPN3, CXCL13, SMPDL3A, SERPINB4,
HLA-A, IER2, CX3CR1, NUP58, GPRC5B, RELB, EGR2, HERPUD1, G0S2, SLC2A1, PTN, WASHC4, PILRB, RPL36, IFI44L, LYST, PRSS3, PIGG, OLFML2A, GZMA, AKAP12, ACTA1, PCSK6, HTATIP2, SOX4,
IFI6, FABP5, CD81, GOLGA8A, NES, FABP7, CDKN1A, AHCYL1, LGALS3BP, FABP4, MLPH, RASGRP1, MBP, NKG7, NRBF2, GALNT7, TMSB15A, NOTCH2NLA, EIF5, NRCAM, KLK13, DUSP10, CST6, SIAH2, TMEM87A,
PPIC, NPIPB3, RARRES2, GZMK, TPD52, COG7, SLC16A1, KLK10, LIF, LRRN3, IFIT3, MS4A1, MYBPC1, TPD52L1, CKM, LPAR1, NUDT9, FSTL1, SPARCL1, HMGCS1, FGF13, FXYD3, PPL, CD55, TFF3,
STXBP2, HMOX1, MKNK1, DDIT3, SLC38A2, STAM, TENT5A, PRF1, LSM5, SAT1, SLC3A2, IRF9, ISG15, TNFSF10, KRT17, HSPA6, PIEZO2, HMOX2, ANOS1, RND3, STAT6, PYCARD, SPRR2B, BSG, CLU,
ASNS, MFAP2, ACTN2, GPM6B, MPHOSPH8, HSPB8, ITGAM, HSPA1A, HACD1, JMJD1C, ABLIM1, PDZK1IP1, ALDH1A3, HMBOX1, MT1E, SPINK2, TIPARP, CTSA, CD36, NDRG4, DNAJB9, MITF, FMOD, CCL4, GOLGA8H,
GJA1, EPB41L3, KLRK1, EGFL6, PLAAT3, OPN3, IFI27, SCUBE2, FKBP11, PTPRE, COL4A5, GOLM1, TLE4, GSN, CADM1, CHAC1, COL5A2, METRN, ATP6V1D, MYL1, LXN, SPATS2L, CERS2, ARMCX3, RHOF,
IL32, TCTA, ABCA8, CST7, APOD, KLHL41, AZGP1, SDCBP, RTN2, COL11A1, DNAJA3, DNAJB2, EEF1A2, MARF1, GSTA4, S100A7, CRCT1, GZMH

Down-regulated or lower (247):
AXL, MPZL2, CP, SUMO3, IFRD2, SORL1, TNFRSF11B, FBP1, GLDC, FBXO5, CD4, DEFA5, STC1, SSBP2, KCNJ16, KRT20, PLCB1, ANPEP, ASRGL1, PTX3, CHST7, CFI, GNAQ, IL27RA, PBX2,
FCGBP, NEK2, EMP2, DIPK1A, MAGEA6, IGFBP1, DOK5, DIRAS3, TFDP1, NTS, NQO1, KRT19, NPTX2, PQBP1, PTMS, CDKN2C, PPP1R14B, FCER1A, PRKCA, MDK, CDC42EP3, PRKAR2B, PEG3, TASP1, OIP5,
AFP, BARD1, SERPINA1, UST, KIF23, TIMM17B, GRAMD1C, SPC25, TMEM38B, RARRES1, EPCAM, CEBPA, FAM171A1, ZNF217, MTFR1, AGR2, PAH, PCSK1, FBXO3, ADAMTS1, CD7, RTN1, NLGN4X, RAG1, HOXC6,
BTK, ODC1, RUVBL1, SSRP1, SPART, MKKS, MGAM, ITGA4, COPS7A, TRIP13, SLC3A1, AEBP1, NDC80, BRCA1, BLNK, PCOLCE2, ROCK2, TBL1XR1, FABP6, SAXO6, KIF11, SOCS5, ITM2C, ZNF329, KLHL23,
PDGFC, MAGEA12, FOLR3, HBZ, SLC35A2, ZBTB18, LYZ, TSPAN12, SELENOP, SNRPB, NINJ2, AKR1C3, ARG2, TMEM50B, PTP4A2, CCNE2, HNRNPA0, TM4SF1, TRMT5, PLAC8, GMDS, BPHL, LAMB1, JADE3, PCSK1N,
LEPR, PLEKHF2, FADS1, FLRT3, IL6ST, ACAT2, ADGRG6, LMNB1, HMGB1, PLAAT1, UCP2, WT1, MAOA, HOXC10, TAF9B, ALDOB, AHSG, PRKCI, IGFBP5, ANKRD6, PIMREG, ENC1, YKT6, CTSZ, PCLO,
SDC1, CPVL, SDC2, GCHFR, MGP, ZBTB5, CTSO, FKBP5, SCAMP1, EMX2, TDRD12, MSH2, C7, HADH, RAB40B, THYN1, PLAT, SH3TC1, RAD51AP1, TMT1A, AOC1, MUC16, FOXK2, HSPB1, TMEM123,
ADD3, VTCN1, THBS1, KIF4A, PRRX1, YEATS4, RIPK4, CD1E, APOH, FGFR3, SELENOW, SPAST, PCYOX1, ID1, IARS2, DUSP9, LSM2, ALB, APIP, CUTC, CALD1, IGFBP2, DPEP1, DCXR, FBXO11,
FABP1, YWHAZ, FXYD2, AKR1C1, TFPI2, ZSCAN18, APOA2, PLK1, OLFM4, IDH2, MLF1, NDUFA9, SPRED2, PNMA8A, VPS54, IPO5, POLD2, SSX2IP, UAP1, HAMP, DPYD, CYP4F3, KCTD12, DDHD2, CASP10,
IL1R1, MAGEA3, SP3, CETN2, BIRC5, FJX1, CDCA3, ARL3, SLCO4C1, RBM3, TXLNA, COBLL1, PCCA, PTGS2, DNAJC6, MCF2L, FAIM, TWSG1, KYNU, CSGALNACT1, NAA40, RAB20
